Organism: Mus musculus (genes given as human orthologs)
Source: Harmonizome dataset RummaGEO Drug Perturbation Signatures
Set type: drug perturbation
Association: gene-drug perturbation associations by differential expression of gene following drug perturbation
Measurement: gene expression by RNA-seq

Increased expression (606):
AP4M1 TOMM40 PCSK9 ACOT7 QTRT1 HOOK2 SMYD2 RAP1GAP PITX2 PPIF RHBDF1 AMN ACSS1 PTBP1 MCM2 KDELR2 PIR BORA NECTIN1 ZNF703 RPL27 NHP2 FAAH SURF2 LRP8
ERGIC1 TATDN2 IRX4 RPS16 CLUH CLSPN CHTF18 KIF20A SLC7A5 EEF2 RTN4R KIF18B MINDY1 AUP1 ATP5MC2 MMP7 NCAPD2 EVX1 POLA2 LRRC59 RPLP0 KIT HOXD4 SYTL4 RPS10
RNASE4 MCM7 TMEM184A MBP VARS1 RPL8 PEBP1 ARFGAP1 MTHFD1 IFRD2 CDK4 RPS8 TBC1D22B RPS19 KDELR3 MUC2 SSR2 CDCA8 GALNT10 PRSS8 GALE NUDT14 MTHFD1L MYDGF B3GNT6
EIF2B1 TSFM NARS1 FCSK FOXD2 CDX1 UBE2S SYBU ADPRHL1 TENM4 VSIG2 RPL32 MYO1B SGSM3 UCP2 METTL1 RACK1 LPO CPOX ETV4 NOP56 C1orf116 B4GALNT2 LRFN4 MGST2
GORASP2 IMPDH1 SLC2A5 NDRG1 PUS1 SHMT1 G6PC3 FGFR4 GALNT6 SLC2A10 DELE1 REG4 HAPLN4 TONSL KIF12 LMNB1 RPS15 TMEM97 PDIA5 MCM10 CDCA7L PIGO LARGE2 NR2E3 BACE2
RPL35 C1QBP PDE2A PMM2 NIPSNAP1 RAD54L SLC6A9 MALRD1 GALK2 HSD17B14 MCRIP2 CHRM1 KCTD14 MAP3K21 TIAM1 INTS7 FASTKD4 USP43 PHGDH TPSG1 ARHGEF19 RPS18 STARD10 NTRK2 TRPM5
AUTS2 CDX2 E2F8 EIF4A1 APEH NRM RPS3 STX17 CD24 PRPF19 RNF43 TK1 TMED6 RAVER1 ISYNA1 RPL18 GARS1 EIF5A CHRNB4 RAB3D PRKRIP1 RAB15 MCM3 RPL26 TALDO1
LMF1 MYBBP1A SPINK4 CEP131 DTL SMIM33 URM1 TMEM186 SNRPF BCAT2 DMRTA1 GPLD1 PLA2G4C SLC12A2 TMED3 FFAR2 CA12 RPL14 HOXB7 ARHGEF39 MRPL12 RPN2 CDK5RAP3 SURF1 CLDN2
LSM4 ATF4 TEKTIP1 ACOX2 MRPL28 RPL12 HOMER2 ABHD11 MCM6 PPP1R14B DNPH1 NCAPH GFUS DDX54 POLR1C H2AX FAM3D TSPAN13 EEF1G EFNA4 COG2 GMDS SPAG5 KCNE3 SYT7
PRKCSH GCNT3 HMGA1 CDCA5 IDH2 NQO1 AXIN2 AARS1 FBP1 PRKCZ RFC5 RPL38 RPS2 POLR2E ANG CDO1 C2CD4C MSRA HOXB9 ALDH1B1 EGF DGKZ NUPR1 STC2 MKNK2
B4GALT4 SEC11C CCNF RPL13A HDAC11 MUC3A SLC7A1 EIF4B ATP2A3 KCNN4 MIGA1 STXBP2 RAMP1 CPS1 MLXIPL PPA2 EPHB2 NR2C2AP CREB3L4 ANO7 DNMT1 SIDT1 GJB2 TXNDC5 PGM3
HOXB8 IQGAP3 ACSF2 TKT CRACR2A CHAF1B SELENOM NLE1 PTPRN2 C5 RPS26 DDX43 NCAPH2 KIF2C HAUS4 ABCB9 TACC3 FAM174B MTHFD2 PCSK7 PRLR PMF1 KLHDC8A SLC39A11 CNTROB
RPL7A TTYH3 PI4K2B XKR5 SAPCD2 PREB IGDCC4 GALNT12 SH2D7 RACGAP1 RPH3AL ASPSCR1 UNG NOC2L GLT1D1 UCK2 MYCL ERN2 ASCL2 ITLN1 SLC50A1 CGREF1 RCC1 UBE2C PCK2
GCAT MRTO4 TRIM28 CDCA7 TCEA3 AHCY HOXB6 HMGB3 WDR62 SFXN2 ERFE SNRPG TCOF1 SMIM14 SHH RITA1 RSAD1 SMIM38 DEPDC1B VWA2 MOGS GPX2 HSPE1 MYBL2 DAP
PPIB VARS2 CENPA AKR7A2 SH2D6 APEX1 TMEM44 TIMM50 GREB1 RPS6 PSRC1 DUS1L CBR3 FDPS YIPF1 HNRNPAB CARS1 KCNK1 OTC MRPL52 CCN3 CD276 CLDN15 CA8 ATOH1
PRADC1 CCDC125 REXO1 TMEM98 SYNGR2 MYL7 ARFIP2 FAM107B PTPN18 RPS7 HMGB2 ODC1 COPE FAM13A A4GNT FOXM1 TRABD CFLAR FABP2 NSUN2 TSKU MIA3 RCC2 PCCB SARS1
SLC1A4 PLAAT3 SLC25A35 PSTPIP2 SAMD10 TIPE1 SLC6A6 STMN1 SSR4 NTMT1 ASPG HMGCS2 SRSF2 MPDU1 ATP13A1 PKMYT1 TM7SF2 FXYD3 SLC39A7 WNK4 REEP4 SLC19A1 BOC EIF2B2 BANF1
RPL6 MYC ELAC2 CHAF1A TFAP4 RUSF1 GART CD320 PROC SLC17A2 HOPX EARS2 TICRR CBS PYCR1 ACSF3 IDH1 PTGER4 MIA PLK1 ELAPOR1 RPL15 RPL3 CAMSAP3 GPAA1
ST6GALNAC2 ITGA2 RPL41 AURKB OSR2 B4GALNT1 KIF22 SLC27A2 SUCLG1 YBX3 RPL28 PDE8B CNTRL XYLB CDT1 PRKG2 POLD2 PIWIL4 PCBD1 ACADS DEGS2 TMSB10 ACAA1 DAZAP1 SLC7A11
FEN1 ARHGEF28 ADGRG1 LIG1 H6PD MVK BAIAP2L2 ANXA13 RPL10A EDN2 DPH1 IVD NKAIN1 TBC1D4 RPS13 RPSA ALG5 EEF1B2 ENGASE ALDH5A1 BUB1B CDCA3 SEC61G AGR2 RPL27A
TLCD3A PPAN RCC1L CCAR2 SNRPB LONP1 RPLP2 RASSF4 MFSD6L CACFD1 ALDH18A1 MCM5 HES6 PRODH PISD TOX3 RPL5 GUCA2B DNAJC22 PRRC1 FAR2 RPS9 TARS1 HPD ALDH16A1
RPS5 NOXA1 RUVBL2 CAPN9 SPDEF LARP1 YIPF3 FAM117B NUDT22 SLC17A9 NUP210 RPL29 ASNS NOL6 KRT18 TMEM258 CDC20 AFAP1L1 C1QTNF6 NPHS1 TRMT1 ESPL1 RNF8 POLE EPN3
SLC9A8 CLN6 CRACR2B CCDC9 SGF29 RPS23 CHN2 RNF32 GBA2 FAT2 PLET1 OCIAD2 ARHGAP20 SLC1A5 TM9SF1 DDX39A SDSL LSS EIF3B DUT TMEM266 RPL11 ERLN INSRR SLC35B2
RTKN GREB1L C12orf56 TMEM214 RPL13 CERS6 MGAT4B KDELR1 SF3A2 SLC7A4 EEPD1 HMGCL PABPC4 BRCA1 TRAIP SHF IMPDH2 FANCA GSDME TEDC1 GLB1 EWSR1 RPS14 SLC12A8 PCYT2
SLC4A2 KCNQ1 KCNH3 RPL19 EXOSC2 UHRF1

Decreased expression (662):
ABCA9, ABCG5, ACAP2, ACE, ACSL6, ACTN2, ACTR3B, ADAM19, ADAM23, ADAMTS12, ADAMTS19, ADAMTS20, ADAMTS6, ADAMTS8, ADAMTSL3, ADD2, ADGRA1, ADGRB2, ADGRL1, ADIPOQ, ADRA2C, AFAP1L2, AFF2, AGTPBP1, AHNAK2,
AJAP1, AKAP6, AKT3, ALDH3A1, ALK, ALKAL1, AMOTL1, ANAPC2, ANGPT1, ANGPT4, ANKDD1B, ANKRD45, ANO5, ANXA3, ANXA6, APLP2, ARHGAP28, ARHGAP44, ARHGEF17, ARHGEF25, ARMCX2, ARSI, ARSJ, ASCL1, ASIC4,
ASPHD2, ASTN2, ATP1B2, ATP2B3, ATP6V0D2, ATP8B4, AVPR1A, AVPR1B, AXL, B3GALT1, B3GNT7, BGLAP, BGN, BLK, BMERB1, BMPR1B, BRINP1, BTLA, C14orf132, C1QL1, C1QTNF2, CACNA1C, CACNA1G, CACNA2D1, CACNB2,
CACNG5, CALB2, CALD1, CALHM5, CALM2, CALY, CAMSAP2, CAPN2, CARTPT, CASP14, CASS4, CAV3, CBLN2, CCBE1, CCDC39, CCDC88A, CCN4, CD109, CD248, CD28, CD47, CD9, CDH11, CDH13, CDH19,
CDH8, CHL1, CHN1, CHODL, CHRDL1, CHRNA3, CHSY3, CIDEA, CLDN1, CLDN10, CLEC5A, CLGN, CLIP4, CLVS1, CLVS2, CMTM5, CMYA5, CNTN1, CNTN2, CNTN5, CNTN6, COL16A1, COL1A1, COL1A2, COL24A1,
COL3A1, COL4A1, COL5A1, COL6A1, COL6A2, COL6A3, COL9A2, COLEC11, COX4I2, CPB1, CPE, CPED1, CPLX1, CPNE4, CRYBG3, CSMD1, CTNNA3, CYB5R2, CYBRD1, DBH, DCHS2, DDR2, DENND5A, DHH, DIRAS1,
DIRAS2, DLGAP2, DOC2B, DPYSL3, DPYSL4, DPYSL5, DSE, DSTN, DTNA, DYNLL1, DZIP1, EBF2, ECM1, EDIL3, EEF1A2, EGFLAM, EHBP1L1, EHD2, ELAVL4, ELMOD1, ELOVL4, EMILIN1, ENAH, ENPP2, ENTPD1,
EPHA3, EPHA8, EPHB1, EPHB6, EVX2, EYA1, FABP3, FABP7, FAM131B, FAM13C, FAM163A, FAM181B, FAM184A, FAM78B, FAM8A1, FAT3, FBN1, FBXO27, FBXO32, FBXO41, FCGR1A, FGF10, FGF13, FHL1, FHOD3,
FIBCD1, FIBIN, FILIP1L, FLOT2, FLRT1, FMOD, FN1, FNDC4, FOXF2, FOXP2, FOXS1, FREM1, FRMD6, FRZB, FSTL1, FSTL5, FXYD4, FXYD7, GABRB3, GABRG2, GAL3ST4, GAP43, GAS2L2, GASK1A, GCNT1,
GDF3, GDF5, GDNF, GFRA1, GFRA2, GFRA4, GGH, GGTA1, GJC2, GJD3, GLI2, GLI3, GLT8D2, GNAO1, GNAQ, GNPDA1, GPC1, GPC4, GPM6B, GPR149, GPR162, GPR176, GPR22, GPR34, GPR37L1,
GPR63, GPR85, GPR88, GPRASP1, GREM2, GRIA1, GRIK1, GRM7, GRP, GSN, HAND1, HAVCR2, HDGFL3, HDX, HEBP1, HEY2, HHATL, HIC1, HIVEP2, HLF, HOXB13, HOXD12, HOXD13, HSPB2, HSPG2,
HTR2A, HTR3A, ICOS, IGLON5, IL13RA1, IL13RA2, IL18, IL34, IL6ST, INHA, INKA1, INSYN1, INSYN2B, ISL2, ITGA9, ITGB1, ITGBL1, ITIH3, ITIH5, JAKMIP3, JCAD, JPH1, JPH3, KANK2, KCNA1,
KCNA5, KCNA6, KCNC2, KCNG1, KCNG4, KCNIP1, KCNJ12, KCNJ5, KCNK13, KCNMB1, KCNQ5, KCNS3, KCNT2, KCNV1, KCP, KIAA1614, KIF1B, KIF5A, KIF5C, KIF7, KLHL30, KLK15, KRT17, LAMA1, LAMC1,
LARP6, LDB2, LGALS1, LGI4, LMO3, LOC728392, LONRF2, LOXL1, LOXL4, LPAR4, LPP, LRCH2, LRRC4B, LRRC55, LRRC7, LRRN1, LRRN2, LRRTM2, LRRTM3, LSAMP, LSP1, LTF, LUM, LUZP2, MAB21L1,
MAB21L2, MAMDC2, MANEAL, MAP1A, MAP1B, MAP7D1, MAP7D2, MAP7D3, MAPK10, MCAM, MCEMP1, MEGF10, MEIS1, MEIS2, MGARP, MGAT4A, MGAT5B, MINAR2, MMP16, MPPED2, MPZ, MRC2, MRGPRF, MS4A14, MSC,
MSN, MUSK, MYCBP2, MYH10, MYO16, MYOCD, MYPN, MYT1L, NALCN, NALF1, NAP1L2, NAP1L5, NAV3, NCAM2, NCKAP1, NDRG4, NEB, NECAB1, NEFL, NEGR1, NELL1, NELL2, NEXN, NGB, NGFR,
NIBAN1, NID1, NIPAL4, NKAIN2, NKD2, NKX3-2, NLGN3, NMU, NNMT, NOG, NOS1, NOTCH2, NPAS4, NPR3, NPTN, NPY, NPY4R, NRG3, NRSN1, NRSN2, NRXN1, NT5C3A, NTNG1, NTSR1, NXPH3,
OLFM2, OLFML2B, OMG, OPN1SW, OPRK1, OTOR, OXCT1, OXSR1, P2RY13, P2RY14, P3H2, PABPC1L2B, PAK3, PALLD, PALM2AKAP2, PARP3, PARP8, PAX9, PBXIP1, PCBP3, PCDH11X, PCDH7, PCDH9, PCDHAC2, PCDHGA11,
PCOLCE, PCP4, PDE1A, PDE5A, PDYN, PDZRN4, PEA15, PEG10, PGR, PHACTR3, PHF24, PHOX2B, PITX1, PJA2, PKD1, PLA1A, PLA2G4F, PLAAT1, PLBD1, PLCL2, PLEKHB1, PLPPR4, PLPPR5, PLS3, PNCK,
PNMA2, POPDC1, POPDC3, POSTN, POU3F3, PPFIA2, PPP1R12A, PPP1R9B, PPP2R2C, PRKACB, PRKG1, PRMT8, PROKR1, PRPH, PRRG3, PRRX2, PRSS12, PSD2, PTAFR, PTCHD1, PTEN, PTGER2, PTGFR, PTGIR, PTH1R,
PTN, PTPRZ1, QKI, RAB9B, RARB, RASL10B, RBFOX1, RBFOX3, RBM24, RDX, RECK, REEP1, REM1, RGS4, RHBDL2, RIMS1, RIT2, RNF112, RPH3A, RSPO2, RSPO3, RTL3, RTN1, RXRG, RYR1,
S100A14, S100A8, S100A9, SAMD4A, SAXO1, SCG2, SCN7A, SCN9A, SCUBE2, SEMA3A, SEPTIN3, SEPTIN7, SERPINH1, SERPINI1, SFRP2, SGCD, SH3PXD2A, SLC10A4, SLC13A3, SLC15A1, SLC19A3, SLC24A2, SLC35F1, SLC45A1, SLC5A7,
SLC6A15, SLC6A17, SLC8A2, SLC8A3, SLCO3A1, SLITRK1, SLITRK3, SLITRK5, SMARCA1, SNAI2, SNAP91, SNCB, SOSTDC1, SOX10, SOX2, SPARC, SPATS2L, SPHKAP, SPOCK1, SPOCK3, SPRN, SRPX, SRRM4, SRSF12, ST6GALNAC5,
ST8SIA3, ST8SIA5, STAC, STAC2, STARD6, STAT3, STMN3, STMN4, STX2, STXBP5L, SV2B, SVIL, SVOP, SYNE1, SYNPR, SYT1, SYT17, SYT4, SYT6, SYT9, TAGLN3, TCEAL3, TCEAL5, TCERG1L, TCF21,
TEAD1, TENM2, TENM3, TEX15, TGM2, TGM3, TIMP2, TLN1, TLX2, TM4SF20, TMCC2, TMEFF2, TMEM132E, TMEM156, TMEM178B, TMEM179, TMEM200A, TMEM200C, TMEM255A, TMEM255B, TMEM26, TMEM271, TMEM47, TMEM64, TMEM74,
TMIGD3, TMOD1, TNR, TOGARAM2, TRO, TRPC3, TRPC4, TSHZ2, TSHZ3, TSPAN11, TSPAN2, TUBB3, TUBB6, TWIST1, TWIST2, UPP1, USP13, VAT1L, VCL, VGLL3, VSNL1, VWA1, WASF3, WNK1, WNT2,
ZC3H12B, ZCCHC12, ZDBF2, ZEB1, ZFHX4, ZFPM2, ZNF354C, ZNF365, ZNF536, ZNF583, ZNF660, ZNF804A

Gene set: GSE68156_0_v_1_dextran_mouse
colon wt dss strain c57bl/6 vilcre dextran sulfate sodium vs epithelial cells tg strain c57bl/6 vilcre cmvcanrf2 none (RummaGEO, )
Study: GSE68156
Link: https://rummageo.com/term-search?q=GSE68156
